LJP008 HA1E 24H-dasatinib-0.37
Homo sapiens, Enrichr library LINCS L1000 Chem Pert

Set type: genes differentially expressed after treatment with a drug or compound
Resource: https://clue.io/

Up-regulated or higher (63):
ABLIM1 ADD3 ALDH3A2 ASCL1 ASS1 BAD BEX1 BEX3 BTBD3 CAMK2N1 CEBPD CHGB CPS1 CRABP1 CREG1 CXADR DDIT4 DHRS1 EFEMP1 EPHX1 FBLN1 GABRP GAS1 GNB5 GOLGA8H
GPNMB HOXA5 IGFBP2 IGFBP5 LAPTM4B LIG1 LMO2 LTB MAN1C1 MAOA MTSS1 OXA1L P4HTM PBX1 PDCD4 PEG10 PFKM PRKAR2B PSIP1 PSMB8 PTPRN2 RAMP1 RCBTB2 RGS2 RNF128
RPS6KA5 SFRP1 SNAP25 SPINT2 SYT1 TCEA2 TMPO TMSB15A TMT1A TNFSF10 TOB1 UBE2I XIST

Down-regulated or lower (74):
- ADM (adrenomedullin)
- ANXA3 (annexin A3)
- AZGP1 (alpha-2-glycoprotein 1, zinc-binding)
- BCAT1 (branched chain amino acid transaminase 1)
- BPGM (bisphosphoglycerate mutase)
- CAP2 (cyclase associated actin cytoskeleton regulatory protein 2)
- CD47 (CD47 molecule)
- CFLAR (CASP8 and FADD like apoptosis regulator)
- CRYAB (crystallin alpha B)
- CXCL12 (C-X-C motif chemokine ligand 12)
- DHCR7 (7-dehydrocholesterol reductase)
- DHRS2 (dehydrogenase/reductase 2)
- DSC2 (desmocollin 2)
- EFNB2 (ephrin B2)
- EGF (epidermal growth factor)
- EIF5 (eukaryotic translation initiation factor 5)
- ELL2 (elongation factor for RNA polymerase II 2)
- FAM30A (family with sequence similarity 30 member A)
- FASN (fatty acid synthase)
- FDFT1 (farnesyl-diphosphate farnesyltransferase 1)
- GADD45B (growth arrest and DNA damage inducible beta)
- GRB10 (growth factor receptor bound protein 10)
- HMGCS1 (3-hydroxy-3-methylglutaryl-CoA synthase 1)
- HSPA2 (heat shock protein family A (Hsp70) member 2)
- IDI1 (isopentenyl-diphosphate delta isomerase 1)
- IGFBP3 (insulin like growth factor binding protein 3)
- IGHM (immunoglobulin heavy constant mu)
- IGL (immunoglobulin lambda locus)
- IGLJ3 (immunoglobulin lambda joining 3)
- IL32 (interleukin 32)
- INHBA (inhibin subunit beta A)
- INSIG1 (insulin induced gene 1)
- JCHAIN (joining chain of multimeric IgA and IgM)
- JMJD6 (jumonji domain containing 6, arginine demethylase and lysine hydroxylase)
- LCN2 (lipocalin 2)
- LMCD1 (LIM and cysteine rich domains 1)
- LTF (lactotransferrin)
- LYPLA1 (lysophospholipase 1)
- ME1 (malic enzyme 1)
- MICALL1 (MICAL like 1)
- MSMO1 (methylsterol monooxygenase 1)
- NCF2 (neutrophil cytosolic factor 2)
- ODC1 (ornithine decarboxylase 1)
- PDGFC (platelet derived growth factor C)
- PDXK (pyridoxal kinase)
- PDZK1IP1 (PDZK1 interacting protein 1)
- PLBD1 (phospholipase B domain containing 1)
- PYCR1 (pyrroline-5-carboxylate reductase 1)
- RAP1GAP2 (RAP1 GTPase activating protein 2)
- RHOB (ras homolog family member B)
- SC5D (sterol-C5-desaturase)
- SCUBE2 (signal peptide, CUB domain and EGF like domain containing 2)
- SERPINE1 (serpin family E member 1)
- SLC14A1 (solute carrier family 14 member 1 (Kidd blood group))
- SLC2A1 (solute carrier family 2 member 1)
- SLC4A4 (solute carrier family 4 member 4)
- SLC7A5 (solute carrier family 7 member 5)
- SMAD7 (SMAD family member 7)
- SMURF2 (SMAD specific E3 ubiquitin protein ligase 2)
- STK17A (serine/threonine kinase 17a)
- TAGLN2 (transgelin 2)
- TBX2 (T-box transcription factor 2)
- TCTN1 (tectonic family member 1)
- TENT5C (terminal nucleotidyltransferase 5C)
- TFRC (transferrin receptor)
- TM4SF1 (transmembrane 4 L six family member 1)
- TPM1 (tropomyosin 1)
- TPM4 (tropomyosin 4)
- TTC39A (tetratricopeptide repeat domain 39A)
- UAP1 (UDP-N-acetylglucosamine pyrophosphorylase 1)
- VDAC1 (voltage dependent anion channel 1)
- XBP1 (X-box binding protein 1)
- YTHDF1 (YTH N6-methyladenosine RNA binding protein F1)
- ZC3H15 (zinc finger CCCH-type containing 15)
